# Omeprazole (sodium)_C-33 A

Organism: Homo sapiens
Source: Harmonizome dataset Tahoe Therapeutics Tahoe 100M Perturbation Atlas
Set type: drug perturbation
Association: gene-drug perturbation associations by differential expression of gene following drug perturbation
Measurement: gene expression by RNA-seq

Omeprazole (sodium) perturbation in C-33 A cell line (Tahoe Therapeutics)

Increased expression (100):
NPAS3 CTNNA2 GAPDH NEBL CTNNA3 RAD51B SCD PRKDC EFNA5 SHROOM3 GBE1 RPL11 PGK1 ADGRG6 FMNL2 TOX NR5A2 TENM3 ENO1 LDHA FAT1 ADAM10 HNRNPR HMGA1 SET
WLS CKAP5 SOX5 ZNF292 PIAS2 PNN HACE1 SRRM2 PTPRG RPS11 SLC4A7 EEF2 ITSN1 RBM25 ARB2A LRBA HNRNPK SMYD3 PEG10 ALDH7A1 MKI67 PTK2 DDX6 TOM1L2 TNRC6B
HSPA8 SEMA3C RPL18 CAMK1D TTC17 SHPRH LRRTM4 TOP2A XRCC5 EEF1A1 DOCK1 RPL3 PAPOLA HDAC2 LMNB1 HS2ST1 VPS13A KDM1A HSP90AA1 POFUT4 VMP1 PIK3C2A VEGFC CHRM3 NR6A1
CAMTA1 COX5A ZNF608 NR2F1 HSP90AB1 RFX7 BCLAF1 TOB2 TMEM14B SRP9 RNF220 PCDH9 ZNF721 HUWE1 HNRNPUL2 UBE2G1 GIGYF2 GTPBP4 CAND1 ADAR TNPO3 NEO1 DEK MACF1 SRSF1

Decreased expression (100):
- SEMA3D (semaphorin 3D)
- NR4A3 (nuclear receptor subfamily 4 group A member 3)
- CADM2 (cell adhesion molecule 2)
- JMJD1C (jumonji domain containing 1C)
- RIGI (RNA sensor RIG-I)
- ZSWIM6 (zinc finger SWIM-type containing 6)
- NAMPT (nicotinamide phosphoribosyltransferase)
- EXT1 (exostosin glycosyltransferase 1)
- WSB1 (WD repeat and SOCS box containing 1)
- DNAJC1 (DnaJ heat shock protein family (Hsp40) member C1)
- HOMER1 (homer scaffold protein 1)
- DSCAM (DS cell adhesion molecule)
- GNAS (GNAS complex locus)
- STAT1 (signal transducer and activator of transcription 1)
- SLC2A3 (solute carrier family 2 member 3)
- NALF1 (NALCN channel auxiliary factor 1)
- SYAP1 (synapse associated protein 1)
- HNRNPA2B1 (heterogeneous nuclear ribonucleoprotein A2/B1)
- ZFAND3 (zinc finger AN1-type containing 3)
- KMT2E (lysine methyltransferase 2E (inactive))
- NFIB (nuclear factor I B)
- MAML3 (mastermind like transcriptional coactivator 3)
- ERC1 (ELKS/RAB6-interacting/CAST family member 1)
- FN1 (fibronectin 1)
- ATP11A (ATPase phospholipid transporting 11A)
- ESYT2 (extended synaptotagmin 2)
- DDX5 (DEAD-box helicase 5)
- SLIT2 (slit guidance ligand 2)
- USP9X (ubiquitin specific peptidase 9 X-linked)
- HSPA5 (heat shock protein family A (Hsp70) member 5)
- VWA8 (von Willebrand factor A domain containing 8)
- NR4A1 (nuclear receptor subfamily 4 group A member 1)
- PDE4D (phosphodiesterase 4D)
- EXOC6B (exocyst complex component 6B)
- CASK (calcium/calmodulin dependent serine protein kinase)
- FBXL7 (F-box and leucine rich repeat protein 7)
- FBXO11 (F-box protein 11)
- NAP1L1 (nucleosome assembly protein 1 like 1)
- UBE2E2 (ubiquitin conjugating enzyme E2 E2)
- MED13 (mediator complex subunit 13)
- COL5A2 (collagen type V alpha 2 chain)
- NBEAL1 (neurobeachin like 1)
- TAF1D (TATA-box binding protein associated factor, RNA polymerase I subunit D)
- CELF2 (CUGBP Elav-like family member 2)
- IGF2BP2 (insulin like growth factor 2 mRNA binding protein 2)
- RBM39 (RNA binding motif protein 39)
- PMP22 (peripheral myelin protein 22)
- OLA1 (Obg like ATPase 1)
- FOSL2 (FOS like 2, AP-1 transcription factor subunit)
- NUFIP2 (nuclear FMR1 interacting protein 2)
- NFE2L2 (NFE2 like bZIP transcription factor 2)
- BRAF (B-Raf proto-oncogene, serine/threonine kinase)
- PCNX4 (pecanex 4)
- ARID4B (AT-rich interaction domain 4B)
- ATP1B3 (ATPase Na+/K+ transporting subunit beta 3)
- AHI1 (Abelson helper integration site 1)
- USP34 (ubiquitin specific peptidase 34)
- SMCHD1 (structural maintenance of chromosomes flexible hinge domain containing 1)
- TRA2A (transformer 2 alpha homolog)
- OGA (O-GlcNAcase)
- YBX1 (Y-box binding protein 1)
- BIRC6 (baculoviral IAP repeat containing 6)
- NDRG1 (N-myc downstream regulated 1)
- PNRC1 (proline rich nuclear receptor coactivator 1)
- TTC19 (tetratricopeptide repeat domain 19)
- HNRNPD (heterogeneous nuclear ribonucleoprotein D)
- UBE2D3 (ubiquitin conjugating enzyme E2 D3)
- AGTPBP1 (ATP/GTP binding carboxypeptidase 1)
- SON (SON DNA and RNA binding protein)
- DOCK3 (dedicator of cytokinesis 3)
- PTP4A2 (protein tyrosine phosphatase 4A2)
- MKLN1 (muskelin 1)
- RTN4 (reticulon 4)
- ARIH1 (ariadne RBR E3 ubiquitin protein ligase 1)
- ASXL1 (ASXL transcriptional regulator 1)
- ZNF10 (zinc finger protein 10)
- KDM6B (lysine demethylase 6B)
- ZRANB2 (zinc finger RANBP2-type containing 2)
- ATAD2 (ATPase family AAA domain containing 2)
- P4HA1 (prolyl 4-hydroxylase subunit alpha 1)
- LOC112694756 (uncharaterized LOC112694756)
- BACH2 (BACH transcriptional regulator 2)
- RAB2A (RAB2A, member RAS oncogene family)
- RPS20 (ribosomal protein S20)
- HMGB1 (high mobility group box 1)
- MAP4K5 (mitogen-activated protein kinase kinase kinase kinase 5)
- RERE (arginine-glutamic acid dipeptide repeats)
- IARS1 (isoleucyl-tRNA synthetase 1)
- RASAL2 (RAS protein activator like 2)
- GNL3 (G protein nucleolar 3)
- NEDD4L (NEDD4 like E3 ubiquitin protein ligase)
- RPS24 (ribosomal protein S24)
- FAM13A (family with sequence similarity 13 member A)
- TPD52 (tumor protein D52)
- RHEB (Ras homolog, mTORC1 binding)
- FNDC3B (fibronectin type III domain containing 3B)
- RASA2 (RAS p21 protein activator 2)
- SPDYA (speedy/RINGO cell cycle regulator family member A)
- MORF4L2 (mortality factor 4 like 2)
- ANKRD11 (ankyrin repeat domain 11)
